Gene set: phenylpropanolamine-5298
Species: Homo sapiens
Database: Harmonizome dataset CMAP Signatures of Differentially Expressed Genes for Small Molecules
Set type: small molecule perturbation
Association: gene-small molecule associations by differential expression of gene following small molecule perturbation
Measurement: gene expression by microarray

Increased expression (100):
- ABCA2 (ATP binding cassette subfamily A member 2)
- ADARB1 (adenosine deaminase RNA specific B1)
- AHNAK2 (AHNAK nucleoprotein 2)
- ALCAM (activated leukocyte cell adhesion molecule)
- APBA3 (amyloid beta precursor protein binding family A member 3)
- APOC1 (apolipoprotein C1)
- APOL2 (apolipoprotein L2)
- ARID3B (AT-rich interaction domain 3B)
- ARL15 (ARF like GTPase 15)
- ARTN (artemin)
- ATG2A (autophagy related 2A)
- B9D1 (B9 domain containing 1)
- BAHCC1 (BAH domain and coiled-coil containing 1)
- BAIAP2 (BAR/IMD domain containing adaptor protein 2)
- BTN2A2 (butyrophilin subfamily 2 member A2)
- CACNA2D2 (calcium voltage-gated channel auxiliary subunit alpha2delta 2)
- CAVIN1 (caveolae associated protein 1)
- CDC25C (cell division cycle 25C)
- CEP85 (centrosomal protein 85)
- CHRM3 (cholinergic receptor muscarinic 3)
- CIC (capicua transcriptional repressor)
- CRABP1 (cellular retinoic acid binding protein 1)
- CRLF1 (cytokine receptor like factor 1)
- DHRS2 (dehydrogenase/reductase 2)
- EFNA3 (ephrin A3)
- EIF2AK1 (eukaryotic translation initiation factor 2 alpha kinase 1)
- EIF5A2 (eukaryotic translation initiation factor 5A2)
- EML2 (EMAP like 2)
- ERN2 (endoplasmic reticulum to nucleus signaling 2)
- ESR1 (estrogen receptor 1)
- EXTL3 (exostosin like glycosyltransferase 3)
- FSCN1 (fascin actin-bundling protein 1)
- GEM (GTP binding protein overexpressed in skeletal muscle)
- GLRX (glutaredoxin)
- GLRX3 (glutaredoxin 3)
- GPRIN2 (G protein regulated inducer of neurite outgrowth 2)
- GSAP (gamma-secretase activating protein)
- GTF2A1 (general transcription factor IIA subunit 1)
- H2AC14 (H2A clustered histone 14)
- HFE (homeostatic iron regulator)
- HLA-F (major histocompatibility complex, class I, F)
- HPN (hepsin)
- INHBA (inhibin subunit beta A)
- KCNH2 (potassium voltage-gated channel subfamily H member 2)
- KIF5C (kinesin family member 5C)
- LMNA (lamin A/C)
- LRP12 (LDL receptor related protein 12)
- LSM4 (LSM4 homolog, U6 small nuclear RNA and mRNA degradation associated)
- LYST (lysosomal trafficking regulator)
- MAN1A1 (mannosidase alpha class 1A member 1)
- MAP1A (microtubule associated protein 1A)
- MBD1 (methyl-CpG binding domain protein 1)
- MED16 (mediator complex subunit 16)
- MTA2 (metastasis associated 1 family member 2)
- MVP (major vault protein)
- MYL4 (myosin light chain 4)
- NCAPH2 (non-SMC condensin II complex subunit H2)
- NEDD9 (neural precursor cell expressed, developmentally down-regulated 9)
- NFKBIL1 (NFKB inhibitor like 1)
- NRF1 (nuclear respiratory factor 1)
- NRGN (neurogranin)
- OLFML2A (olfactomedin like 2A)
- OSBPL2 (oxysterol binding protein like 2)
- PAWR (pro-apoptotic WT1 regulator)
- PCDHB3 (protocadherin beta 3)
- PDAP1 (PDGFA associated protein 1)
- PDE4DIP (phosphodiesterase 4D interacting protein)
- PIAS4 (protein inhibitor of activated STAT 4)
- PIGC (phosphatidylinositol glycan anchor biosynthesis class C)
- QRSL1 (glutaminyl-tRNA amidotransferase subunit QRSL1)
- RAB3A (RAB3A, member RAS oncogene family)
- RABGAP1L (RAB GTPase activating protein 1 like)
- RBBP9 (RB binding protein 9, serine hydrolase)
- RGL1 (ral guanine nucleotide dissociation stimulator like 1)
- RNF2 (ring finger protein 2)
- RPGR (retinitis pigmentosa GTPase regulator)
- RPS6KA2 (ribosomal protein S6 kinase A2)
- RTEL1 (regulator of telomere elongation helicase 1)
- RUNDC3B (RUN domain containing 3B)
- S100A4 (S100 calcium binding protein A4)
- S100A9 (S100 calcium binding protein A9)
- SEMA4D (semaphorin 4D)
- SERGEF (secretion regulating guanine nucleotide exchange factor)
- SLC17A5 (solute carrier family 17 member 5)
- SLC23A2 (solute carrier family 23 member 2)
- SLC25A21 (solute carrier family 25 member 21)
- SLC27A6 (solute carrier family 27 member 6)
- SMPD1 (sphingomyelin phosphodiesterase 1)
- SNW1 (SNW domain containing 1)
- ST3GAL5 (ST3 beta-galactoside alpha-2,3-sialyltransferase 5)
- STX2 (syntaxin 2)
- SWAP70 (switching B cell complex subunit SWAP70)
- TAS2R10 (taste 2 receptor member 10)
- TM2D1 (TM2 domain containing 1)
- TMSB15A (thymosin beta 15A)
- UTRN (utrophin)
- VCAN (versican)
- ZFPL1 (zinc finger protein like 1)
- ZNF696 (zinc finger protein 696)
- ZNF79 (zinc finger protein 79)

Decreased expression (100):
ACTR3B, ADAM15, ANKEF1, ANKFY1, ANKZF1, B4GALT2, BBS7, BPGM, CCNT1, CHAF1B, CHPF, CLN6, COPS7B, CWF19L1, DHRS7B, DHX57, DNAAF2, DNAJB2, DVL1, EGR3, EYA2, FBRS, FBXL4, FEM1C, GALNT14,
GLI3, H1-3, HOOK1, HOXA5, ID3, IFI6, INPP5E, INPP5K, IREB2, ITPRID2, JADE3, KDM5C, KLC2, LINC00115, LINS1, LMNB1, MAGEH1, MAP3K14, MARF1, METTL8, MINDY1, MMP9, NCS1, NECAP2, NNT,
NPM3, NPY1R, NUP42, OLFML3, PARD6A, PCF11, PCSK7, PLEKHO1, POMZP3, POR, PRICKLE3, PRKRIP1, PRMT7, PROS1, PRRG2, QTRT2, RBM15B, RBM42, RFTN1, RIC8B, RPS6KA4, SAMHD1, SEZ6L2, SH3GL1, SLC37A1,
SMAGP, SMPDL3A, SND1-IT1, SNX15, SSBP3, STBD1, STK16, SUSD6, TAF15, TAGLN, TEX264, TMED1, TRABD, TSKU, TULP4, UBQLN4, VGF, VWA1, ZBED1, ZBTB38, ZFHX3, ZNF211, ZNF394, ZNF580, ZNF668
